LYN knockdown 96h A549
Homo sapiens, Enrichr library L1000 Kinase and GPCR Perturbations

Set type: genes differentially expressed after knockdown, knockout, mutation or overexpression of the named gene
Resource: https://clue.io/

Up-regulated or higher (300):
AANAT ABCA1 ACTR8 ACYP2 ADAMTS8 ADRA2B AGRN AHDC1 ALPI ALX3 ANKFY1 ANKRD2 ANKRD53 APC2 ARHGEF12 ARSD ASMT ATP8B3 ATRX BAIAP2 BAZ2A BAZ2B BCAP29 BLTP1 BMP8A
BMPR2 BTN2A1 BTNL3 CACNA1C CACNA1G CACNG5 CADM4 CAMK2B CBFA2T2 CC2D1A CCT8L2 CD2BP2 CDK13 CDK5R1 CEACAM21 CEP104 CFAP410 CIITA CMKLR1 CNOT4 CNR1 COL9A2 COMT CPLANE2 CPSF4
CREBBP CRX CSNK1G2 CYP2A7P1 CYTH2 DAB1 DARS1 DENND2A DENND6B DGCR6L DHRS12 DLGAP4 DNAJB12 DNAJC28 DOCK9 DUX4L8 DYRK1B EEF1AKMT2 ELAC1 EPM2A EPS8L1 EVI5 EXOC7 FAM215A FOXL2
FSCN2 FUT2 GEMIN7 GHSR GNAT1 GNB3 GOLGA6A GP9 GPR15 GPR45 GPR68 GRIA1 GRIK1 GRIK5 GRIN2C GYPE HES2 HGC6.3 HLA-DOA HLA-DRB6 HLCS HNF4A HS3ST3B1 HTR2C HYAL3
ICAM1 IFNA6 IGSF9B IL9R INPP4A IP6K2 IQSEC3 IRGQ IVD JAK3 KANSL3 KCND3 KCNIP2 KIAA0753 KIF25-AS1 KLF17P1 KLHL29 KLHL35 KMT2A KPNA6 KRT19P2 KRT37 KRT8 KRTAP5-9 KSR1
L3MBTL1 LINC01565 LOC100130741 LOC100294145 LOC100507164 LOC100508797 LOC440792 LOC730227 LPAR2 LPCAT4 LY6G6E LZTS1 MACROH2A1 MAPK11 MAPK8IP3 MAST2 MAU2 MC3R MCM3AP MEAK7 MECP2 MGAT3 MGAT5 MINDY2 MKRN3
MLXIP MSI1 MUS81 MYF5 MYH14 MYL6 MYO7B MZF1 NABP1 NCR1 NDUFAF5 NECTIN1 NEU2 NEURL1 NEUROG1 NEUROG3 NGB NIPAL3 NOP14-AS1 NOS2 NOVA2 NPY2R NR2C1 NRDE2 NRG2
NTN3 NUMB OR1F2P OR2F1 OR3A2 OR7E19P OTOF P2RX3 PARP3 PAX7 PCDH1 PDE6B PDGFB PDIA2 PDPK1 PFKFB4 PFKL PHEX PI4K2A PKD1 PKNOX1 PLAAT2 PLCB3 PML POFUT2
POLG PPIEL PPP4R4 PPY2P PRDM9 PRKAG2 PRMT2 PTCH2 PTGDR2 PTGER1 PTPN2 RASAL2 RASGRF1 RBFA RBM26 RC3H2 RFX1 RGS12 RHO RNF208 ROS1 RPL23AP7 RREB1 RTF1 RXFP3
SDK2 SGCD SGSH SH2B1 SH3BP2 SH3PXD2A SHC3 SIGLEC8 SIN3B SLC12A4 SLC13A4 SLC16A8 SLC26A1 SLC2A6 SLC35F5 SLC4A5 SLC52A1 SLC6A11 SLC8A1 SOCS1 SOCS3 SOS2 SP100 SPPL2B SRF
SSTR5 STX11 SUGP1 SUGP2 SULT1A2 SYT12 TAAR5 TANK TAP2 TAS2R7 TBC1D2B TBX1 TGFB2 THAP3 TLE4 TMEM238L TMSB10 TNXB TOR1A TRBC2 TRIM5 TRPC3 TRPV5 TSR3 TUBGCP2
TULP1 TWSG1 UBE2I UBFD1 UBTD1 ULK2 UPK3A URB1 VPS11 VWA7 WNT2B WSCD2 XIAP YIPF4 ZBTB7A ZC3H7B ZFR ZKSCAN5 ZNF324 ZNF446 ZNF614 ZNF688 ZNF79 ZNF839 ZZEF1

Down-regulated or lower (300):
PRODH2 RFX3 CYLC1 RAE1 HNRNPUL1 CNOT9 KDM4D HIF3A PEX5 RPSA MRPS16 ACSBG2 ZNF142 KIFC1 PSMB6 AMELX CEP72 TKT OCRL RBM19 NCAPH2 METTL25B FNDC8 CST8 FMO6P
DPYS EFCAB6 ZNF280B RPS27 CCHCR1 MBTPS2 ADAM22 CEBPB UCN DNAI1 ACTR5 TRMO TTK HMGN5 KAZALD1 GSN-AS1 PCDHGB6 PHF8 ZCCHC4 SDHB NUP160 DIAPH3 SLC39A9 SMO CSTF1
FHL5 RPL7A MTMR8 RPL39 IL19 ZFP64 GRB7 NDUFA9 PAIP2B ST8SIA5 LTB4R WDHD1 SPAG5 PKMYT1 GAD2 PRORP ORC5 EPB41L5 OPA1 HPCAL4 ACKR5 ORC6 BMP7 BORA RPS15
MUC3B LYZL6 OR5I1 ABRAXAS2 CCDC28A CDC25C G6PD SHMT1 ACTL7B BTG4 PKD2L1 RPLP1 CNTN6 RNF8 CHML FOXN1 PNPLA2 PRIM2 BUB1 TDRKH AK2 IL17A SPAM1 VAC14 KIF5A
ULK4 ZNF507 TAAR3P HAUS5 OR2B6 CTAGE1 EFCAB11 WNT6 RPL9 RBMY2FP CHRNB4 PLCH1 MED20 PELP1 ZNF384 TEX13A FAM110D EEF1G WWOX DSN1 ADAM20 MRPS2 RPS4Y1 AARS1 RPS15A
MDC1 API5 AMELY CENPO FAM76A LRRC75B KTN1 RPL7 RPS3A OR7E47P CSF3 STARD8 MS4A5 MTCH2 TAF9B PTTG3P PCDHA2 DLGAP2 LIG3 PRUNE1 ATP6V0A2 RPL37 FSHR SMIM2 ELK1
RAB3IL1 ERCC6L DNAI7 C1QBP SPEF1 DDX18 SLC35A2 ZNF41 MAPK1IP1L KHSRP PRR3 ANTXR1 CCNB1 ERG EIF2S2 RPS14 LPAR4 IL2 MIA2 MADCAM1 RPS24 CNPPD1 NUDT7 CCDC15 NDEL1
TUBA8 TULP2 PRPS1L1 ATG13 TRAV8-3 LTA HROB XYLB MAPKAPK2 TEX15 WDR76 SHBG IL4 UTP20 PGK2 GPR135 PLK4 UBQLN3 LDHB MED27 FOXRED2 CAT SOX14 EDRF1 HCG4B
ATG4B ATP2B3 TCP11 LDHAL6B AKAP6 TIMP1 C11orf16 CDT1 PRX USP49 NUP85 SIRT4 FUS CYP2R1 KCNK7 SLCO1A2 GEMIN2 RECQL5 ATAD5 CCL16 IL17RC HTR6 SMYD5 CDKL2 OPRM1
AAAS DARS2 PLP2 OR52A1 RPLP0 NUP107 APTX AKAP4 ID2B TSBP1 TAF5 PPP2R1B FOXM1 RPS20 CHAF1A ZNF480 FUZ AOC4P LAMA1 MKS1 NKX6-1 SLC5A5 USP29 ATP1B1 TUB
CEP97 ABCB11 CDH20 SNW1 FIRRM PART1 EEF1A1 COX10 CACTIN EPPIN ACRV1 HMGB3P1 DPYSL2 LOC80054 VPS8 RBMXL2 TOP3A DDX28 RPL24 ERCC8 RBBP9 NSL1 SMARCD1 RRAGA CENPQ
KCNA4 KLHL22 ITGB5 TUBA4A POLD2 KIF20B POM121L9P IFT46 H2AX RPS12 TAF6 QSER1 BEAN1 SLC68A1 CCDC9 YJU2 PON1 PNP ARHGAP1 GRIA4 MAGEB2 CLTA CFL1 NAE1 ADAM5
